Organism: Homo sapiens
Source: Harmonizome dataset CM4AI KOLF21J CRISPRi Gene Perturbation Atlas
Set type: gene perturbation
Association: gene-gene perturbation associations by differential expression of gene A following perturbation of gene B
Measurement: gene expression by RNA-seq

Increased expression (220):
TMIGD3, TTR, RTN4RL1, PIP, IRX5, TMEM191B, LST1, GZMM, PRR4, GJD2, FPR2, CD19, CCL15, WFDC1, ANXA1, GCM2, ELAVL4, THSD1, CFAP107, PCDHB12, ERAS, SUN3, CFAP47, C17orf113, IQCF1,
DNAI2, FOXD1, MS4A4A, CCDC116, SLC6A2, ATP2B3, MYO7B, CFHR3, CD274, GJA3, OR5B12, SCN2B, TCAF1, TUBB1, TLX2, NEU4, PLXNB3, GPR21, SLC39A5, ANKRD34A, SPRR1B, BATF, LRG1, KCNJ1, SERPINA10,
GNLY, PROB1, RAX, OSGIN1, UPB1, OR10A6, CXorf65, KCNJ9, FAM221B, NHERF4, MYEOV, WNT16, OR52E4, LY6K, KHDC1L, OR6F1, ABCA8, GATA3, SLC22A8, SAG, TMPRSS4, GNG5B, TRIM75, NFILZ, H1-8,
ALPG, C3AR1, RD3, KRT80, MYZAP, GPR84, GPR83, LRIT1, TMEM235, COXFA4L2, OR51B5, OR8D4, HPR, GHSR, OAS1, CDX2, IL5, AWAT1, OR2D3, FMR1NB, IL1RN, C9, UTS2, POLD2, MS4A13,
PRR18, BHLHA9, CAPN14, EDN1, APOC2, CHRM4, SLFN12L, OR56B1, TRPM5, CLEC4E, MAB21L1, IL10RA, C2CD4A, LMOD2, VWA3B, HTR4, CCNO, TEX38, CMPK2, RNASE11, HAMP, CST5, MBOAT4, PLA2G4D, CST4,
RESP18, ARR3, OR2V2, DBX2, ALOX5AP, CXCR6, NUTM2B, POU3F2, SLC7A4, PF4V1, HEPACAM, IL2RA, RFX6, SYNGR4, DLX2, HIGD2B, MOS, CYP2D6, LRRC25, NYX, LY6G6D, SERPINB8, MS4A18, PLA2G2E, GOLGA8O,
SPACA5, ITIH2, OR51I2, ISL1, MYH7B, IL19, CHI3L1, SLC17A8, TPH1, GDPD3, ZNF566, DMRT1, FGF7, RPTN, FAM9C, RTP4, R3HDML, RTKN, CATSPERD, ALDH1A1, MMP3, RGPD1, CCPG1, TFRC, ZNF793,
FGFR3, IRS2, C2CD2, FNTB, REC114, MTMR1, YAE1, C22orf42, POLR3GL, AMZ2, MAPK9, SIDT1, TEX46, ADRB2, DDX49, POLQ, ITGA3, XXYLT1, SV2B, NFE2L2, SEC11A, ZNF35, TIAM2, TMEM69, BRINP1,
UNC50, ARHGAP24, CAPRIN1, ETNK1, CD9, RRAS2, NR3C2, MTUS1, KDELR3, SPATA13, H6PD, LEMD2, ZDHHC4, FAM81A, CCDC18, MYOM1, CUBN, AGAP3, SLITRK4, MESP2

Decreased expression (93):
MPZL2, ELMO3, CNTNAP4, SMYD1, DRC5, EXOSC4, ZBTB46, SNTN, TGM1, DAO, CHRD, CPLX4, SOX1, TMEM176B, TMEM176A, HCRTR1, FOXR1, APOB, ADGRG1, PCDHGB1, RRH, RINT1, C2, KLRF1, NALF1,
POU4F1, S100A14, SMIM31, AP4B1, OR56A3, ANKRD42-DT, SLC6A12, LRRC43, ROGDI, WFDC10B, CCNE2, MORN2, PES1, G2E3, LRRTM2, MRPL1, RABL2A, SIAH3, RBSN, WDR33, MED18, PLK2, EVC2, SNX14, TIRAP,
FZD3, RIN3, LRCH4, RYR1, OPTN, AGL, ST3GAL5, SMYD4, LDHAL6A, ULBP3, ATXN3, COG4, MDK, TMEM116, DUSP28, SLC12A7, GID4, CDKN2D, ORAI2, GMNN, C1QL3, FAM209B, SNRK, FSCN3, ZMAT5,
ST6GAL2, FLACC1, TP63, COX11, RAPGEF1, ANGPT1, ARGLU1, ZDHHC15, LAMA3, PFN1, FURIN, EPSTI1, ANP32E, SMIM13, BRPF1, DOHH, EGLN2, CSNK2B

Gene list: ICAM4
intercellular adhesion molecule 4 (Landsteiner-Wiener blood group). This gene encodes the Landsteiner-Wiener (LW) blood group antigen(s) that belongs to the immunoglobulin (Ig) superfamily, and that shares similarity with the intercellular adhesion molecule (ICAM) protein family. This ICAM protein contains 2 Ig-like C2-type domains and binds to the leukocyte adhesion LFA-1 protein. The molecular basis of the LW(A)/LW(B) blood group antigens is a single aa variation at position 100; Gln-100=LW(A) and Arg-100=LW(B). Alternative splicing results in multiple transcript variants encoding distinct isoforms. [provided by RefSeq, Jul 2008] (NCBI Entrez Gene Database, 3386)
